Organism: Mus musculus
Source: Enrichr library RNAseq Automatic GEO Signatures Mouse
Set type: genes differentially expressed between conditions of a GEO RNA-seq study

Up-regulated or higher (250):
1600014C10Rik, Abca1, Acp5, Actb, Actn1, Adam17, Adcy7, Agps, Ahcyl, Aif1l, Alox12e, Apobec1, Apoe, Arhgef40, Arpc1b, Axl, B2m, B4galt5, Bgn, Birc3, Bmp2k, C1qa, C1qb, C1qc, C1qtnf1,
C3, C3ar1, C4b, Camk2a, Capg, Ccl20, Ccl22, Ccl6, Ccl8, Ccl9, Ccn2, Ccr2, Cd14, Cd68, Cd74, Cd84, Cdkn1a, Cfh, Cilp, Cldn4, Clec10a, Clec12a, Clec7a, Clu, Col1a1,
Col1a2, Col3a1, Col5a1, Col5a2, Col6a1, Col6a5, Col8a1, Cotl1, Cp, Csf1, Csf1r, Cst3, Ctsa, Ctsb, Ctsc, Ctsk, Ctss, Ctsz, Cxcl16, Cyba, Cybb, Cyp2a5, Cyth4, Dapk2, Dclk1,
Cr2, Dpysl3, Dusp4, Ecm1, Efhd2, Elf4, Eln, Emp1, F13a1, Fam13b, Fbn1, Fcamr, Fcgbp, Fcgr2b, Fcgr3, Fn1, Fosl2, Fscn1, Fstl1, Gatm, Gbp4, Gbp8, Gbp9, Gcnt1, Gjb2,
Glipr2, Gm2a, Gm7658, Gnai2, Gpr137b, Gsap, Gusb, H2-Aa, H2-Ab1, H2-D1, H2-Ea, H2-Q4, H2-T10, H2-T11-ps, Hal, Hcls1, Icam1, Ifi30, Ifngr1, Ifngr2, Igfbp7, Il1rn, Il4i1, Il4ra, Inpp5d,
Irf7, Irf8, Itgav, Itgax, Klf6, Krt19, Krt8, Laptm5, Lbh, Lcn2, Lgals3, Lgals3bp, Lgmn, Lipa, Lox, Loxl1, Lpcat1, Lrg1, Ltbp2, Ly6a, Lyz2, Mafb, Marcks, Marcksl1, Lpcat4,
Mfap5, Mfge8, Mmp12, Mmp14, Mmp9, Mpeg1, Ms4a6c, Ms4a6d, Ms4a7, Msln, Msn, Psap, Mvp, Mycl, Naaa, Ncf2, Ncf4, Nckap1l, Nfkb2, Nfkbia, Nrp2, Pfkfb3, Pglyrp2, Pik3r5, Plat,
Plbd1, Pld4, Plek, Plekha2, Plekhs1, Pltp, Postn, Prcp, Prnp, Prrg1, Psmb8, Psme2, Rab31, Rab32, Rab8b, Rac2, Rassf2, Rbpj-ps3, Relb, Rnf19a, Rnf19b, RP24-560O24.2, S100a10, S100a11, S100a4,
Samhd1, Sbno2, Selplg, Sla, Serpina3n, Serpinb1a, Serpinb6a, Serpine2, Serping1, Spp1, Sox8, Sparc, Spi1, Spib, Spon1, Srgn, Stab1, Sting1, Strip2, Syk, Tagln2, Tap2, Tgfbi, Tgfbr2, Thbs1,
Thbs4, Tmem123, Tmem176a, Tmem176b, Tnfaip2, Tnfaip3, Tnfrsf11a, Tnfrsf11b, Tnfrsf1b, Tnip1, Tor3a, Tpm3, Traf1, Tubb2a, Tyrobp, Ubb-ps, Ubd, Ucp2, Vcam1, Vim, Vsir, Vwa5a, Wdfy4, Wfdc17, Ywhah

Down-regulated or lower (250):
6430548M08Rik, 9130230L23Rik, A630073D07Rik, Abcb6, Acadsb, Acss1, Adcy6, Adora1, Agt, Ahcy, Ak3, Akr1b10, Aldh18a1, Aldh3b2, Aldh7a1, Amt, Angel1, Apol7a, Appl2, Aqp5, Arfgap3, Arfip2, Arg1, Arhgap32, Arhgef10l,
Arhgef19, Asah2, Ascl3, Asns, Atp13a4, Atp2a3, Azgp1, BC003331, BC048546, Bche, Bckdha, Bhlha15, Bpnt1, Ca12, Ca6, Cab39l, Camsap3, Caskin2, Cd164l2, Cdk5rap3, Cds1, Cgref1, Clcnkb, Cog6, Copz2,
Cpeb3, Cracdl, Cracr2b, Creb3l1, Creb3l4, Crisp1, Cyp2f2, Cyp2s1, D630039A03Rik, Dcpp1, Dcpp3, Derl3, Dhrs4, Dhrs7, Dnah11, Dnajc3, Dpp4, Dtnb, Duox2, Eif3j1, Elapor1, Elf5, Enpp3, Esp8, Fads2b,
Fam174b, Fam3d, Fgf1, Fkbp11, Fndc3a, Fndc5, Folr1, Frmpd1, Fry, Fxyd2, G0s2, Galnt3, Galnt7, Gapdh, Gcat, Gcdh, Gfpt1, Gfus, Ggh, Ginm1, Gjb1, Gm10359, Gm12671, Gnmt, Gorasp1,
Gprc6a, Gstt3, Gucy2c, H2-Eb1, H2-T22, H2-T23, Hapln4, Hdlbp, Herpud1, Hid1, Hjurp, Hmgn2, Homer2, Cpd, Ica1, Inpp5j, Iqgap2, Isoc2b, Ivd, Kcnk1, Kcnn4, Kdelr3, Klhdc7a, Kndc1, Large2, Lipo3,
Lman1, Lman1l, Lpo, Lrrc1, Magt1, Map7, Mccc1, Mcfd2, Meis1, Mia2, Mlph, Mon1a, Pip, Mtmr10, Mtus1, Myo5c, Ncald, Ndufa12, Nfix, Nherf2, Ntrk2, Nucb2, Nudt19, Nxpe4, Oat,
Odad4, Osbp, Osbpl6, Oxct1, P4hb, Padi2, Paip2b, Palmd, Pam, Paqr4, Pck2, Pcx, Pde4a, Pdk1, Phlda1, Phyh, Pla2g12a, Pmm2, Prom2, Prrc1, Pycr1, Qsox1, Rab27b, Rab3d, Rab4a,
Rab6b, Ralgapa2, Rap1gap, Rcn1, Reep5, Ret, Rpl34, Rps18, Rps2, Rrbp1, Rsph3b, Scgb1b27, Scgb2b26, Scgb2b27, Scnn1b, Sec16a, Sec23b, Sec31a, Sec61a1, Selenos, Serp1, Sfxn2, Slc10a5, Slc12a8, Slc22a17,
Slc23a2, Slc26a2, Slc26a6, Slc31a1, Slc33a1, Slc35h1, Slc39a7, Slc39a9, Slc46a1, Slc5a8, Slc60a1, Slc7a4, Slc7a5, Smco4, Smim14, Snph, Sort1, Sox10, Spdef, Srp54a, Srp54b, Srp68, Srpra, Srprb, Ssr4,
Ssx2ip, St3gal1, St3gal4, St6galnac1, Syt7, Sytl1, Tbc1d30, Tc2n, Tent5c, Tmed3, Tmem184a, Tmem214, Tmem38a, Tpd52l1, Trabd, Ttc7b, Txndc11, Txndc5, Uba5, Unc5a, Uso1, Wfdc12, Wnt4, Wwc1

Gene set: Expression Rankl Salivary Gland GSE121954 1
Study: GSE121954
